Organism: Homo sapiens
Source: Enrichr library HDSigDB Human 2021
Set type: gene signatures collected for Huntington's disease research
Resource: https://www.hdinhd.org/

Genes (11):
- STON2 (stonin 2)
- CRYM (crystallin mu)
- HMGCS2 (3-hydroxy-3-methylglutaryl-CoA synthase 2)
- SPAG1 (sperm associated antigen 1)
- PEX5L (peroxisomal biogenesis factor 5 like)
- SPARC (secreted protein acidic and cysteine rich)
- FGL2 (fibrinogen like 2)
- MCUB (mitochondrial calcium uniporter dominant negative subunit beta)
- TIPE2 (TNF alpha induced protein 8 like 2)
- DAGLB (diacylglycerol lipase beta)
- DAPK2 (death associated protein kinase 2)

Gene list: Genes Up-Regulated In PC12 Htt-Q74 Vs PC12 Htt-Q23 Upon 36 H Of Induction PMID28499347
Study: PMID:28499347
